Organism: Homo sapiens
Source: Harmonizome dataset LINCS L1000 CMAP CRISPR Knockout Consensus Signatures
Set type: gene perturbation
Association: gene-gene associations by differential expression of gene A following perturbation of gene B
Measurement: gene expression by L1000 assay

Increased expression (250):
IFI27, IFITM1, MX1, IFI44L, IFIT1, ISG15, TNFSF10, RNF167, IFIT3, S100A9, TUBB2A, IL32, PI3, ATF3, LAMP3, OAS1, IFI6, S100A8, S100A7, CEACAM6, IFI44, OAS2, AKAP12, KRT14, DEFB1,
IFITM2, HSPA2, HERC6, CX3CR1, COG7, GPX2, LGALS3BP, LCN2, CD74, RSAD2, FCGBP, ALOX5AP, TRIM22, PDZK1IP1, IFITM3, PHLDA1, OASL, IL1RN, SLPI, TCTA, OAS3, CXCL8, XAF1, CDKN1A, SAMD9,
CXCL1, FABP5, ACTA2, KLK10, CSTA, PLBD1, LPAR6, CCL4, USP18, IFI35, EGR2, SERPINB2, CEACAM5, TRIM29, TUBB2B, CRYAB, RNASET2, MX2, IFI16, FGFBP1, GPR137B, TSPAN8, RTP4, GPRC5A, PADI2,
OPTN, PNMA2, NCF2, TRIP6, DDX60, AOC1, IFIH1, ASS1, CST7, PTGER4, CEACAM7, ANXA1, BTN3A3, GBP1, ABCA8, SPRR1B, IRF9, MAL, KLK11, RIGI, C5AR1, GZMA, NIBAN1, ECM1, UBE2L6,
CCL5, HERC5, KRT5, MMP10, GABARAPL1, UCHL1, AHNAK2, CFI, ACP5, SERPINB1, SYNGR3, GPR65, KRT1, GPM6B, KRT6A, GIMAP4, CXCL5, CEACAM1, CASP1, TAX1BP3, SELENBP1, IFIT2, AKR1B10, SPRR2B, ITGAM,
LTF, KRT15, JPT1, C1QA, CD53, SPRR3, IRF7, MXRA7, BHLHE41, GM2A, MVP, BCL3, COCH, MARCKS, BTN3A1, JCHAIN, CTSS, WARS1, THBD, MCAM, TADA2A, ID4, ATP10B, CRABP2, IL2RG,
PSMB9, FXYD3, MSN, CAPN3, BHLHE40, BLVRB, TMEM176B, NKG7, RELB, ISLR, PRF1, HLA-B, TMEM140, DHRS9, SP110, ABCG2, FCGR3B, CAV1, FAR2, CSRP1, C1QB, C1S, LGALS3, NPIPB3, RCBTB2,
PLAUR, MYO1C, CFB, SLC67A1, SLAMF7, HLA-DRB1, AHCYL2, C3, ZEB2, SLC6A14, PSMB8, AQP3, COX7A1, BPGM, PEBP1, LAMA3, FCGR2B, TRIM16, BST2, PTHLH, TNFAIP3, ADORA2B, ZMAT3, CRABP1, RCAN1,
ETHE1, CD93, ITGB2, JAG1, ALDH3B1, NR4A3, DENND1B, DDB2, IRF1, FSCN1, SPRR1A, FOSL2, CH25H, GALNT6, TNFAIP2, CLCA2, RRAD, LGALS13, OLFML3, SYNPO, SAT1, KLK13, NMRK1, H2BC5, HSD11B2,
PRKCA, STAT1, VEGFA, LY6D, MMP12, FCGR2A, S100P, CLIC5, CLTB, DDX11, FEZ1, APOL6, H2AC6, AQP1, TRIP10, KIFAP3, RARRES2, GPI, NEFH, MMP1, SLC18A1, SERPINB3, SRC, IL2RB, KYNU

Decreased expression (249):
MAP7, SSBP2, SLC38A1, NRGN, TMSB15A, HOXC6, ZDHHC6, CCNE2, BAD, ZBTB18, ARHGAP29, SDC2, NPM3, MAP3K5, AGPAT5, NPR3, PHACTR2, LDOC1, LAMP5, NOTCH2, EDRF1, RUFY3, PLOD2, PNN, TNC,
GSTA1, APOB, CCL19, TMEM165, APOA2, NNMT, ABCC4, SPOCK1, TACC3, USP7, DGKZ, C3orf52, EPCAM, CREBZF, CD1E, DDIT3, HOMER2, PCP4, HHEX, MACROH2A1, APLP2, SNAP25, AMD1, COL2A1, ATP5MG,
CLGN, FBXO5, ODC1, NUDT11, CDS1, BEX1, PPP3CA, APOC3, TMEM126B, RAD23B, KIF14, HNRNPR, UPF3A, THAP12, NEK2, ESR1, INPP5A, MED23, VTCN1, H2AX, PRELID3B, THAP9-AS1, ATF1, DBF4, IFT57,
PDGFC, FANCI, LRP2, FASN, NEAT1, BTF3P11, NPY, EPHA4, GALNT7, HNRNPA1, MBOAT7, CPB1, KRT7, BRD2, TRMT11, MAN1A2, ENPP1, ENC1, LYN, REV3L, EML3, REV1, CKS2, COMMD8, CRLF1,
TMEM158, ADCY1, MIOS, DDAH1, GRK2, MAD2L1, TARDBP, PRKCZ, HPN, TFAM, HSD17B2, TPSAB1, RWDD1, F5, KLHL23, RASGRP2, ST6GALNAC5, SC5D, GBE1, BCLAF1, CIAO3, MTCL1, TMX1, SIKE1, SSX2IP,
CDC42EP3, LRCH4, UBE2S, FBXL14, RCHY1, NAXD, HEBP2, NOTCH2NLA, PGC, ADAM9, CAPZA2, LUC7L3, AHSG, HOXB6, HMGB2, ANKRD10, APOA1, SERP1, KANK1, NPTX2, DNAAF2, CKAP2, PRDX3, TSEN34, KRAS,
DNAJA3, UBP1, SLBP, SRSF3, SCGB1D2, SLC29A1, E2F8, CXADR, ANTKMT, GOLGA8A, SERPINE2, ATP2B1, PPA2, EFHC2, FSD1, METTL3, TAF5, SPTSSA, ANXA10, PAX5, INSIG1, GAD1, OVGP1, OIP5, PPP1R14B,
CD40, NUP58, PLEKHF2, BTBD3, CNNM3, NUSAP1, BRINP2, HAUS3, KIF20A, LMNB1, SPC25, NCAPG, HS2ST1, CHKA, SGCG, BCL11A, PRC1, CRIP2, MGAT4B, PPP1R2, AP5M1, CNR1, USO1, PSMD6, GRIA2,
TAF15, ZWINT, NXT2, TMEM38B, SLCO4A1, CRYM, KATNA1, HADHA, EFNB2, PSD3, PRKACB, DCPH1, POLG2, POLE2, SFRP1, CNPY3, CEP55, PDZK1, SLC25A14, ARNT2, KRT8, NAA15, AURKA, NUP107, IRX5,
RCN2, SKP2, SHLD2, TWF1, FUBP1, FEN1, LIMS1, LIMD2, PLAAT1, NXN, PEX3, DNMT1, TPH1, PRPF38B, TPD52L1, CDKN3, MAGEB2, GPC3, ACSL1, ARL6IP1, SERPIND1, SAXO6, CRISP3, ANXA5

Gene list: POLE
polymerase (DNA directed), epsilon, catalytic subunit. This gene encodes the catalytic subunit of DNA polymerase epsilon. The enzyme is involved in DNA repair and chromosomal DNA replication. Mutations in this gene have been associated with colorectal cancer 12 and facial dysmorphism, immunodeficiency, livedo, and short stature. [provided by RefSeq, Sep 2013] (NCBI Entrez Gene Database, 5426)
Link: https://ncbi.nlm.nih.gov/gene/5426
